Organism: Mus musculus
Source: KnockTF
Method: differential expression after knockdown or knockout of a transcription factor or cofactor; direction is not given

Most changed genes, in the source's order (200):
Gpr39, Tmem140, Ggn, Arpp21, Epha3, Lrrc38, Adcy10, Dpep3, Gprin1, Rnf19a, Lhx9, Ctsh, Frk, Mab21l1, Nutm1, Dram1, Egfl6, Evi2a, Gipr, Foxg1, Tapbpl, Lurap1, Tinagl1, Aig1, Lars2,
Mybpc1, Bricd5, Tox3, Ltbp3, Cd247, Rell2, Copz2, Hecw1, Cubn, Sertad4, Slc35f1, Rax, Fer1l4, Heg1, Wdr54, Itgb2, Clhc1, Hba-a2, Slc13a4, Egf, Dsc3, Vldlr, Itga2b, Paqr9, Ccdc13,
Tmem200c, Tas1r3, Nostrin, Gm13889, Zc3h12b, Rbp7, P2ry14, Edaradd, Rab37, Ddhd1, Il21, Sox7, Serinc2, Kif19a, Sytl3, Entpd3, Vat1l, Gpr62, Gprin2, Meis3, Mroh7, Card14, Cycs, Six5, Col4a2,
Cpne8, Chpf2, Lrrc14b, Hkdc1, Gabra5, Has1, Cybb, Crtac1, Alox12, Irgm2, Ldhd, Ddr2, Fam229b, Card6, Sprn, Zbp1, Cngb3, Plekhh3, Gda, Dkk1, Glrb, Rab20, Zfp9, Lax1, Gdf7,
Rab32, Zxdb, 4930550C14Rik, Wnt5b, Mgst2, Ripply3, Zpbp, Hoxa2, Aox4, Stbd1, Wnt5a, Caps2, Serinc4, Kcnh4, Gata2, Thbs4, Muc1, Ly6g6c, Asb14, Kcnma1, Ca5b, Rsph3b, Cmbl, Trim34b, Hoxd1,
Lin7b, Nrip3, Mlxipl, Ppp1r14d, Slc8a3, Scnn1a, Tnnc2, Ctnna2, Lctl, Slco2a1, Nupr1, Antxr1, Egflam, P2rx3, Plin5, Anks6, Slc9a1, Prox2, Tbx4, Pxt1, Kcnj10, Tmprss12, Dusp15, Kremen2, Kcnab2,
Nedd9, Sh3bgr, Abcc6, Hcn1, Pdgfrl, Klf17, Fer1l5, Bcl2, Ercc2, Slc25a21, Myo7b, Slc41a3, Pcsk5, Sim1, Fat3, Cebpa, Wdr38, Smim5, Cdhr2, Isg20, Foxd1, Gm973, Drc2, Pcdh9, Chrna5,
Vstm2l, Il17b, Nr1h3, Ptprb, Mapk15, Ldhal6b, Gtf2a1l, Dennd2d, Dmbx1, Mfsd2b, Cib2, Slc2a9, Mtrnr2l7, Chrna2, Cpn2, Thnsl2, Pcbd1, Doc2g, Trim14, Eml1, Mmp19, Oprl1, Podn, Afmid, Aldh3b1

Perturbed factor: Kdm5b (DataSet_11_331)
